Organism: Mus musculus
Source: Enrichr library RummaGEO DrugPerturbations 2025
Set type: genes differentially expressed after treatment with a drug or compound
Resource: https://rummageo.com/

Up-regulated or higher (823):
Aga Sumf1 Fis1 Msra Acsl5 Ndufa13 Pcdh1 Rpl41 Atl2 Brk1 Ttpa Pdik1l Psma7 Mrpl50 Kcnab2 Hpx Tst Arhgef26 Pccb Selenot Selenof Commd9 Trim24 Ppp3r1 Mrpl46
Cmpk1 Dmgdh Umad1 Tomm20 Man2a1 Dnajc3 Susd6 Lsm4 Tmed10 Swi5 Ppp6c Tpi1 Usp9x Rwdd2b Mrpl57 Mrpl54 Rpl19 Bad Trpt1 Phpt1 Rhod Tm2d2 Apmap Hmgcl Msl2
Prdx4 Emc6 Nop16 Coa8 Ccpg1 Emc8 Ufc1 C8b Npm1 Reps2 Chmp5 Ccnc Ppa1 Apom Kpna4 Smim7 Leap2 Grn Atp6v1d Rpl3 Ncoa4 Cox8a Ucn Ubald2 Dgcr2
Cox7c Mrpl17 Arfgef1 Rmnd5a Atp5f1d Cox5a RNASET2 Colgalt1 Mob1b Vamp8 Prdx5 Psmb4 Tspan4 Hipk3 Tmem183a Sptssa Creb3 Pgk1 Eif3e Spryd4 Cdc34 Rab8a Rps19 Ppia Hsd17b13
Rnf149 F9 Lmbrd1 Atp6v1e1 F7 Hspb8 Cfi Alg5 Psmb5 Mrps18a Ubxn6 Atp5mg Bckdha Bzw1 Mrps14 Pex13 Ogfod3 Erlin1 Bnip3l Cul3 Cmtm4 Yy1 Rnf4 Mdfic Tmed2
Cptp Rps3 Txndc17 Nsmce3 Pdpk1 Tmbim4 Zfr Iars2 Clptm1 Polr2c Kpna3 Uqcrc1 Sarnp Mea1 Dmac1 Cyb561d2 Sgta Blmh Triap1 Rps9 Sdhc Got2 Tcp11l2 Setmar Mrpl11
Rpl24 Paip2 Med1 Sec22a Polr2j Fuca1 Slc25a46 Chmp1a Foxo1 Cand1 Acaa2 Glod4 Slc40a1 Agpat3 Pomp Selenop Atp5f1c Mrpl48 Gtf2h5 Necap1 Ebp Smu1 Itprid2 Rps15 Psma6
Pkn2 Mat2a Nipal1 Ube2d3 Pi4k2b Ndufs6 Tm2d1 Uqcr11 Rpl7a Atp5f1e Syf2 Sypl1 Serf2 Ppif Rpl7l1 Apoa4 Elof1 Selenoo Ubl4a Slc39a9 Sppl2a Tbcd Lrba Timm13 Crip2
Cct2 Man1a2 Vma21 Tmem219 Lman2 Oaz1 Ipo5 Magi3 Rpsa Tmem256 Eif3h Uqcrq Mrpl34 Znrf2 Gfra1 Ndufb5 Tmem160 Rpl15 Fkbp5 Pgcka1 Rnf114 Pnpla8 Cct5 Ptges3 Pls3
Ngly1 Acox1 Pink1 Rps24 Slc25a5 Sec23a Mdh2 Qng1 Cstb Marchf6 Fau Psmd7 Josd1 Tob2 Abhd17a Trim23 Dbi Crbn Ddx6 Rnf115 Mvb12a Rad23b Slc25a15 Sdha Rps18
Pex5l Tor2a Tnpo1 Apob Cpne3 Ndufb2 Bnip3 Eif2s2 Tinagl1 Psmb1 Rab1b Serpina10 Cd302 Eif3i Mmachc Twsg1 Emc3 Eif4g2 Gfm1 Crebl2 Rps23 Ndufa9 Tfam Taf10 Vcp
Dpm1 Mrps30 Chid1 Rps14 Uqcrh Pdcd6 Cul5 M6pr Noct Mgat2 Smdt1 Rps7 Cdc26 Ywhae Ube2w Cnpy2 Atp5mc3 Lmbrd2 C1galt1c1 Ube2e2 Cct7 Ddb1 Bsdc1 Idi1 Pdxdc1
Psma2 Taok1 Glce Hras Emc4 Ndufb3 Txnl1 Cmas Ndufab1 Apoh Tspo Ireb2 Vapa Cd47 Gnpnat1 Nudt4 Csnk2a1 Sertad2 Scamp1 Galnt4 Retreg2 Mdh1 Psma1 Mapkap1 Yipf3
Llph Cdc50a Timm29 Glrx Mrpl58 Psmd6 Bsg Fsaf1 Ak3 Cox7b Tmbim6 Avpi1 Ipmk Fam162a Atg5 Hspa9 Tor1aip1 Cisd1 Cfh Eif3a Arcn1 Ppp6r3 Psma5 Gc Bcap31
Mrpl53 Aco2 Nucleolin Eif4g1 Lrp6 Mrpl27 Kidins220 Ubxn7 Surf4 Hspd1 Psmc3 Yif1a Tomm22 Lurap1l Ndufb9 Rora Sult1a1 Atf6 Eif3k Cd82 Rpl9 Canx Mmut Pir Mib1
Surf1 Echs1 Ipo7 Hsbp1 Slc25a47 Eef1a1 Psmd11 Mcat Commd5 Ankrd28 Mydgf Eef1d Skic8 Ndufs5 Hgsnat pc Yme1l1 Narf Eif2d Pgpep1 Lysmd4 Coasy Pdia3 Clcn3 Nfs1
Nucb1 Tmem127 Nudcd2 Fkbp8 Ndufa11 Micos10 Pgrmc2 Rxylt1 Ndst1 Eif5a Cds2 Erg28 Dstn Plg Sec24d Ilrun Fmr1 Eif4h Cpeb4 Amfr Emc7 Mien1 Ppm1a Rps17 Tubb4b
Nap1l4 Ndufv1 Fbp1 Rpl35 Ubl3 Gchfr Kdelr1 Tma7 Vkorc1 Tmem50a Ndufa2 Ubxn8 Sf3b2 Ephx1 F11r Coa3 Tgds Pex16 H2az1 Atad1 Impdh2 Wasl Cops9 Rps10 Fbxl17
Pglyrp2 Psme4 Mrps26 Nampt Ociad1 Rpl17 Hnrnpk Wdr5 Xirp1 Timm8b Fech Acp1 Trnau1ap Cldn12 Mgam Grpel1 Cct6a Twf1 Atp6v0b Chmp3 Zdhhc6 Arhgap5 Ube2g1 Man1a Bccip
Tm6sf2 Eny2 Gabarap Atp13a3 Nr1d2 Mtfr1 Hint1 Sft2d1 Nlrp12 Tmed7 Cox4i1 P4hb Tm9sf3 Emc2 Rc3h1 Sf3b6 Samm50 Eif3d Bbln Dhrs1 Mpdu1 Atp1a1 Chst13 Mtpn Slc35a3
Ndufaf2 Jagn1 Pik3ap1 Mtdh Nedd8 Ctsl Cnbp Ndufs4 Rps27l Map3k20 Slc37a3 Sil1 Tor1aip2 Tmem97 Ado Tacr1 Anapc13 Vps4b Tdo2 Aldh2 Rab7 Rpl7 Banf1 Vps29 Cox5b
Ndufb6 Commd6 Ythdc2 Qsox1 Atp5mf Unc50 Psmb7 Ccng1 Vtn Igfbp4 Atp5me Gbe1 Lamp2 Commd2 Klhl21 Aebp2 Mat2b Tm7sf3 Exoc4 Itfg1 Gdi2 Rpl34 Naa30 Ddrgk1 Dhrs7b
Wapl Prdx1 Ndfip2 Apoa5 Akr7a5 Degs1 Arf5 Mgat1 Phc2 Ndufaf8 Arpc4 Med29 Eif3f Gpalpp1 Gtf3c4 Nono Drg1 Por Atp2c1 Ptbp3 Atp5pb Nr3c1 Chrac1 Immt Cdc50b
Ptges2 Ube2d2a Mat1a Rnf121 Nifk Poldip2 Immp1l Rps8 Lrrc58 Cdv3 Yes1 Cops5 Hspe1 Faf1 Apool Ldha Hrg Snw1 Chchd2 Rdh5 Rpl23a Arl1 Fnta Cln8 Naca
Akr1a1 Khdrbs1 Tomm70a Eif1ax Mrps2 Plin2 Sft2d2 Rpl11 Ndufa7 Rer1 Itgb1 Coxfa4 Snrpe Cops6 Pnpo Cct4 St7l Denr Hacl2 Prps1 Eef2 Mcfd2 Cops7a Tmem38b Tmem168
Ubqln1 Sdc4 Laptm4a Ciao1 Bloc1s2 Il6st Clns1a Tmco1 Atp5mj Cdo1 Ufm1 Rps2 Os9 Otulin Dnase2b Mier1 Gid8 Tmx1 Rwdd1 Tomm7 Serpinf2 Ndufb11 Pttg1ip Vdac1 Aamp
Cnih1 Slc71a2 Cox6a1 Egln2 Mrpl41 Erp44 Pbrm1 Rap1b Iars1 Txn2 Paip1 Ammecr1l Ninj1 Dhx40 Kyat3 Rab1a Eef1b2 Nsun2 Rpl13a Lpgat1 Commd3 Ndufc2 Slc20a2 Edem3 Fbxl3
Uqcrc2 Churc1 Alg10 Atp5mc1 EIF2S3 Kpna1 Pex14 Eif2s1 Prpf19 Actr10 Ptp4a1 Itch Nudc Tmem208 Timm8a1 Rbm33 Atxn7l3b Ctsf Aen Spryd7 Maip1 Vdac3 Pebp1 Hprt1 Cd164
Timm17b Rtcb Zyg11b Tmbim1 Wdr36 Atp5f1b Rpl18 Gde1 Atp5mc2 Pgm1 Mettl9 Rtf2 Nherf1 Lamtor4 Serbp1 Larp4 Psmb6 Vps26b Tlcd4 Clu Sdf4 Saysd1 Casp6 Usp5 Atp5f1a
Nucks1 Dctpp1 Eif2b5 Srp72 Gabarapl2 Prdx3 Ppp6r1 Psmd13 Tm9sf2 Cox16 Mul1 Txndc9 Rps27a Ndufs2 Atxn10 Wdr77 Ldhd Dld Emg1 Naa50 Klf9 Aurkaip1 Ankrd52 Pdcd10 Rexo2 Parl
Rtraf Cln5 Ubr7 Tm4sf4 Vkorc1l1 Mttp Ctsz Tsg101 Mrpl20 Glrx5 Psmd9 Rnf14 Asph Nceh1 Bud31 Etf1 Hmgb1 Nutf2 Ergic3 Grsf1 Rps16 Igbp1 Erlec1 Ifnar1 Rab5if
Morf4l1 Rps25 Cab39l Wdr83os Nt5c Zdhhc5 Gpr108 Nkx3-1 Pomt2 Ppp1ca Uqcr10 Cct3 Washc3 Derl1 Gss Rpl31 Ghitm Cox7a2 Zbtb16 Serping1 Btf3 Cyp39a1 As3mt Pex12 Sdf2
Sqor Atg101 Agpat5 Atp6v1f Ilf2 Iah1 Ext1 Atg7 Otub1 Ppa2 Eif3m Syngr2 Rps13 Psmd3 Rhoa Perp Micos13 Cyc1 Ctnnd1 Tufm Mrpl10 Celf1

Gene set: GSE210655 1 V 7 CISPLATIN MOUSE
Study: GSE210655
